Silenced gene: TBX22
Species: Homo sapiens
Database: CM4AI KOLF21J CRISPRi Gene Perturbation Atlas, Harmonizome

Up-regulated genes (207):
C19orf67, STX11, CTRB1, VMA12, MRGPRX3, DOK2, TMPPE, CYP2C18, VAV1, C3AR1, S100A1, COLEC10, LBHD1, H2AC1, LIG3, CLDN22, EDN2, RASGRF1, KRT23, THEMIS, AOC3, CYP4B1, ICAM2, H2BW2, WDR74,
JAML, PPP1R14C, CD33, CYP17A1, SUSD3, SLFN12L, C18orf63, ARMC1, CAPS, LRRC72, CCDC70, FLNC, PMM1, PKHD1L1, IGF2, MIA, SERPINB3, ARAP1, SSC5D, ASB5, TMEM132E, CRISP2, NELL2, CAMK2B, PRB1,
ZCCHC12, TBPL2, SPNS3, TDRD5, ZNF467, PLEKHN1, C1orf105, GPD1, POSTN, AQR, SYCP1, DRC7, EML1, OR51B5, KRT72, PCDH18, SLC39A5, CD69, VWA7, AQP8, SMCO3, INHBB, DLK2, CD3G, ANKRD40CL,
PASD1, MAGEC3, CCDC185, CACNG1, HLA-DPA1, SPDYE9, DMTF1, PXT1, DYNLRB1, TOE1, LGALS14, P2RY2, TNR, IL17B, MYH13, NCF1, PNMA5, TMCO2, GID4, WEE2, TXNDC8, KLRF1, TMEM117, SPEGNB, ANKS6,
STEAP2, AGPAT3, TMEM156, CLHC1, IGSF1, RIMBP3C, SLC5A4, LTB4R2, BRAT1, IL6, UBE2T, HEYL, LST1, PAPOLB, SLC26A3, TSBP1, GJB4, ZNF132, ERVFRD-1, DMRT1, FUBP1, LYPD5, PTER, CEBPE, MMP3,
NCKAP1, OTOP1, CLDN5, DMAC1, TRPV4, UGT2B4, SPMIP10, LIMS3, PIGO, LILRB4, HLF, PLGLB2, ALG2, SLC25A48, FUNDC1, BSX, KLK15, RFPL1, SLFN14, C17orf113, SLC28A2, TRPM5, WLS, ZNF875, MYLK4,
CLDN9, SLC36A3, FBXL8, SLC7A2, ITK, MUC20, CLCA1, TRIML1, SERPINA5, CD93, PIGH, WFDC6, PROX2, KY, NPPA, ALB, SMIM43, CDC20B, QRFP, OVOL3, ZP2, OPRK1, PAX9, KHDRBS1, ZSWIM2,
XCL1, PLA2G12B, UBE2QL1, TAF7L, PLAAT4, SLC5A1, LOXHD1, FAM177B, ME1, ATP10B, MYO1A, GPR20, ULK2, SIPA1L1, NPIPA2, PI16, MAST4, TULP3, COG8, PRDM7, NHERF4, OR51A7, SPRN, HKDC1, STRC,
MSX1, HCRTR2, AMIGO1, MMP9, RTL9, SULT2A1, GRAMD1A
